Compound: alexidine
Species: Homo sapiens
Database: DSigDB
Evidence: expression signature from Connectivity Map microarrays

Down in HL60 cells (27):
HP, FBXO16, PHB1, TWNK, HILPDA, STRA13, DLEU1, PRTN3, PLIN2, FN1, TSLIG3A, TFAP2A, LINC00273, NOLC1, TBC1D30, SDF2L1, POP1, JUN, NOP16, ADGRA3, URB2, EGR1, ZNF395, PFKFB3, ADM,
UTP20, SLC6A8

Up in HL60 cells (100):
- ABCA1 (ATP binding cassette subfamily A member 1)
- AKAP7 (A-kinase anchoring protein 7)
- APOLD1 (apolipoprotein L domain containing 1)
- ARAP2 (ArfGAP with RhoGAP domain, ankyrin repeat and PH domain 2)
- ATF5 (activating transcription factor 5)
- ATP2B1 (ATPase plasma membrane Ca2+ transporting 1)
- ATP2C1 (ATPase secretory pathway Ca2+ transporting 1)
- ATXN1 (ataxin 1)
- BAZ2B (bromodomain adjacent to zinc finger domain 2B)
- BCL3 (BCL3 transcription coactivator)
- CAMTA2 (calmodulin binding transcription activator 2)
- CAP2 (cyclase associated actin cytoskeleton regulatory protein 2)
- CCNG2 (cyclin G2)
- CCPG1 (cell cycle progression 1)
- CDKN2D (cyclin dependent kinase inhibitor 2D)
- CHAC1 (ChaC glutathione specific gamma-glutamylcyclotransferase 1)
- CLGN (calmegin)
- CSAD (cysteine sulfinic acid decarboxylase)
- CSGALNACT2 (chondroitin sulfate N-acetylgalactosaminyltransferase 2)
- CTH (cystathionine gamma-lyase)
- CYP1B1 (cytochrome P450 family 1 subfamily B member 1)
- DDIT3 (DNA damage inducible transcript 3)
- ECT2 (epithelial cell transforming 2)
- EMP1 (epithelial membrane protein 1)
- ENAH (ENAH actin regulator)
- ENPP2 (ectonucleotide pyrophosphatase/phosphodiesterase 2)
- FLRT2 (fibronectin leucine rich transmembrane protein 2)
- FYN (FYN proto-oncogene, Src family tyrosine kinase)
- H1-10 (H1.10 linker histone)
- H1-2 (H1.2 linker histone, cluster member)
- H2AC18 (H2A clustered histone 18)
- H2AC19 (H2A clustered histone 19)
- H2AC6 (H2A clustered histone 6)
- H2BC10 (H2B clustered histone 10)
- H2BC12 (H2B clustered histone 12)
- H2BC12L (H2B clustered histone 12 like)
- H2BC21 (H2B clustered histone 21)
- H2BC4 (H2B clustered histone 4)
- H2BC5 (H2B clustered histone 5)
- H2BC6 (H2B clustered histone 6)
- H2BC7 (H2B clustered histone 7)
- H2BC8 (H2B clustered histone 8)
- H2BC9 (H2B clustered histone 9)
- HDAC9 (histone deacetylase 9)
- HIVEP1 (HIVEP zinc finger 1)
- HNRNPD (heterogeneous nuclear ribonucleoprotein D)
- IFIT1 (interferon induced protein with tetratricopeptide repeats 1)
- INHBE (inhibin subunit beta E)
- KDM7A (lysine demethylase 7A)
- KIF23 (kinesin family member 23)
- KIZ (kizuna centrosomal protein)
- KLF4 (KLF transcription factor 4)
- KLHL24 (kelch like family member 24)
- KRCC1 (lysine rich coiled-coil 1)
- LOC100506718
- LRP12 (LDL receptor related protein 12)
- LRRC37A3 (leucine rich repeat containing 37 member A3)
- LY96 (lymphocyte antigen 96)
- MARS1 (methionyl-tRNA synthetase 1)
- ME1 (malic enzyme 1)
- MED13L (mediator complex subunit 13L)
- MEX3C (mex-3 RNA binding family member C)
- MIR4680 (microRNA 4680)
- MOCOS (molybdenum cofactor sulfurase)
- MSANTD2 (Myb/SANT DNA binding domain containing 2)
- MT1E (metallothionein 1E)
- MT1F (metallothionein 1F)
- MT1G (metallothionein 1G)
- MT1H (metallothionein 1H)
- MT1HL1 (metallothionein 1H like 1)
- MT1M (metallothionein 1M)
- MT1P3 (metallothionein 1 pseudogene 3)
- MT1X (metallothionein 1X)
- MT2A (metallothionein 2A)
- NCOA2 (nuclear receptor coactivator 2)
- NIBAN1 (niban apoptosis regulator 1)
- NPIPB3 (nuclear pore complex interacting protein family member B3)
- OSBPL11 (oxysterol binding protein like 11)
- P2RX7 (purinergic receptor P2X 7)
- PCK2 (phosphoenolpyruvate carboxykinase 2, mitochondrial)
- PDCD4 (programmed cell death 4)
- PELI2 (pellino E3 ubiquitin protein ligase family member 2)
- PPARG (peroxisome proliferator activated receptor gamma)
- PPM1B (protein phosphatase, Mg2+/Mn2+ dependent 1B)
- PSPH (phosphoserine phosphatase)
- PTER (phosphotriesterase related)
- RAB3GAP1 (RAB3 GTPase activating protein catalytic subunit 1)
- RELB (RELB proto-oncogene, NF-kB subunit)
- RIMS3 (regulating synaptic membrane exocytosis 3)
- RPS6KA2 (ribosomal protein S6 kinase A2)
- SAXO6 (stabilizer of axonemal microtubules 6)
- SIRT1 (sirtuin 1)
- SLC30A1 (solute carrier family 30 member 1)
- SLC7A11 (solute carrier family 7 member 11)
- ST3GAL6 (ST3 beta-galactoside alpha-2,3-sialyltransferase 6)
- TANK (TRAF family member associated NFKB activator)
- TNFAIP6 (TNF alpha induced protein 6)
- TRIB3 (tribbles pseudokinase 3)
- TSC22D3 (TSC22 domain family member 3)
- WDFY3 (WD repeat and FYVE domain containing 3)

Down in MCF7 cells (107):
ACOX3 AMD1 AMPD2 ATP7B B3GNT2 BICD2 BRINP3 BTBD3 CCNE1 CCNE2 CDC25A COX16 CPT2 CXXC1 DHRS11 DHX38 DIPK1A DLEU2 DLEU2L DOLK EPB41L1 ERCC6L FGFR3 FICD GEMIN4
GHR GYS1 HSPA1A HSPA1B ID2 ID2B INTS5 IP6K1 IRF9 KANK2 KCNS3 KIAA0930 LETM1 MAPT MCM10 MEX3D MGAT1 MLYCD MMP16 MTCL2 NACC2 NALF2 NFATC1 NFATC2IP NUP214
NUP98 PCDHGA1 PCDHGA10 PCDHGA11 PCDHGA12 PCDHGA2 PCDHGA3 PCDHGA4 PCDHGA5 PCDHGA6 PCDHGA7 PCDHGA8 PCDHGA9 PCDHGB1 PCDHGB2 PCDHGB3 PCDHGB4 PCDHGB5 PCDHGB6 PCDHGB7 PCDHGC3 PCDHGC4 PCDHGC5 POLQ POP1
POU2F1 PPP2R1B PPP4R3B PRMT2IP PRMT7 PRR15L PRR3 PSME3 PYCR3 RAB11FIP3 RBM12 RTF1 RWDD2A SAXO6 SCAMP4 SH2B2 SKP1 SKP2 SLC10A3 SLC29A1 SLC31A2 SPATA2 SUOX SYNJ2BP-COX16 TBC1D10B
TGFBRAP1 TMCO6 TRIM32 WFS1 ZMAT3 ZNF512B ZNF668

Up in MCF7 cells (99):
- AREG (amphiregulin)
- ASNS (asparagine synthetase (glutamine-hydrolyzing))
- ATF3 (activating transcription factor 3)
- ATP2B1 (ATPase plasma membrane Ca2+ transporting 1)
- ATXN1 (ataxin 1)
- BCL6 (BCL6 transcription repressor)
- BHLHE40 (basic helix-loop-helix family member e40)
- BMERB1 (bMERB domain containing 1)
- BTG1 (BTG anti-proliferation factor 1)
- CCNG2 (cyclin G2)
- CD55 (CD55 molecule (Cromer blood group))
- CEBPB (CCAAT enhancer binding protein beta)
- CEBPG (CCAAT enhancer binding protein gamma)
- CEMIP (cell migration inducing hyaluronidase 1)
- CGA (glycoprotein hormones, alpha polypeptide)
- CHAC1 (ChaC glutathione specific gamma-glutamylcyclotransferase 1)
- CRISPLD2 (cysteine rich secretory protein LCCL domain containing 2)
- CSHL1 (chorionic somatomammotropin hormone like 1)
- CYP1B1 (cytochrome P450 family 1 subfamily B member 1)
- DDIT3 (DNA damage inducible transcript 3)
- DDIT4 (DNA damage inducible transcript 4)
- DEPTOR (DEP domain containing MTOR interacting protein)
- DUSP4 (dual specificity phosphatase 4)
- EGR3 (early growth response 3)
- ENTREP1 (endosomal transmembrane epsin interactor 1)
- EPAS1 (endothelial PAS domain protein 1)
- FHL2 (four and a half LIM domains 2)
- GADD45A (growth arrest and DNA damage inducible alpha)
- GADD45B (growth arrest and DNA damage inducible beta)
- GDF15 (growth differentiation factor 15)
- GPR87 (G protein-coupled receptor 87)
- GPRC5A (G protein-coupled receptor class C group 5 member A)
- GRB10 (growth factor receptor bound protein 10)
- H2AC7 (H2A clustered histone 7)
- H2BC21 (H2B clustered histone 21)
- H3C1 (H3 clustered histone 1)
- H3C10 (H3 clustered histone 10)
- H3C11 (H3 clustered histone 11)
- H3C12 (H3 clustered histone 12)
- H3C2 (H3 clustered histone 2)
- H3C3 (H3 clustered histone 3)
- H3C4 (H3 clustered histone 4)
- H3C6 (H3 clustered histone 6)
- H3C7 (H3 clustered histone 7)
- H3C8 (H3 clustered histone 8)
- HMGCR (3-hydroxy-3-methylglutaryl-CoA reductase)
- HMGCS1 (3-hydroxy-3-methylglutaryl-CoA synthase 1)
- HSPA13 (heat shock protein family A (Hsp70) member 13)
- IER3 (immediate early response 3)
- IL21R (interleukin 21 receptor)
- INHBE (inhibin subunit beta E)
- INSIG1 (insulin induced gene 1)
- IRS2 (insulin receptor substrate 2)
- ITCH (itchy E3 ubiquitin protein ligase)
- ITGA2 (integrin subunit alpha 2)
- KLF2 (KLF transcription factor 2)
- KLF6 (KLF transcription factor 6)
- KLF7 (KLF transcription factor 7)
- KLF9 (KLF transcription factor 9)
- KLHL24 (kelch like family member 24)
- LDLR (low density lipoprotein receptor)
- LINC00273 (long independently transcribed non-coding RNA 273)
- LPIN1 (lipin 1)
- MAFF (MAF bZIP transcription factor F)
- MAP1LC3B (microtubule associated protein 1 light chain 3 beta)
- MT1F (metallothionein 1F)
- MT1G (metallothionein 1G)
- MT1H (metallothionein 1H)
- MT1HL1 (metallothionein 1H like 1)
- MT1P3 (metallothionein 1 pseudogene 3)
- MT1X (metallothionein 1X)
- MT2A (metallothionein 2A)
- MYC (MYC proto-oncogene, bHLH transcription factor)
- NAV2 (neuron navigator 2)
- NFIL3 (nuclear factor, interleukin 3 regulated)
- NUPR1 (nuclear protein 1, transcriptional regulator)
- PCK2 (phosphoenolpyruvate carboxykinase 2, mitochondrial)
- PHLDA1 (pleckstrin homology like domain family A member 1)
- PMAIP1 (phorbol-12-myristate-13-acetate-induced protein 1)
- PPP1R15A (protein phosphatase 1 regulatory subunit 15A)
- S100P (S100 calcium binding protein P)
- SAT1 (spermidine/spermine N1-acetyltransferase 1)
- SERPINA3 (serpin family A member 3)
- SGMS1 (sphingomyelin synthase 1)
- SLC1A4 (solute carrier family 1 member 4)
- SLC25A36 (solute carrier family 25 member 36)
- SLC30A1 (solute carrier family 30 member 1)
- SLC7A11 (solute carrier family 7 member 11)
- SMAD3 (SMAD family member 3)
- SOX9 (SRY-box transcription factor 9)
- SQLE (squalene epoxidase)
- TES (testin LIM domain protein)
- TGFBI (transforming growth factor beta induced)
- TRIB3 (tribbles pseudokinase 3)
- TRIM2 (tripartite motif containing 2)
- TSC22D3 (TSC22 domain family member 3)
- TXNIP (thioredoxin interacting protein)
- VEGFA (vascular endothelial growth factor A)
- VLDLR (very low density lipoprotein receptor)

Down in PC3 cells (34):
- RANBP6 (RAN binding protein 6)
- PEX3 (peroxisomal biogenesis factor 3)
- DLEU2 (deleted in lymphocytic leukemia 2)
- SAXO6 (stabilizer of axonemal microtubules 6)
- UBE2N (ubiquitin conjugating enzyme E2 N)
- B3GNT2 (UDP-GlcNAc:betaGal beta-1,3-N-acetylglucosaminyltransferase 2)
- E2F8 (E2F transcription factor 8)
- URB2 (URB2 ribosome biogenesis homolog)
- ZNF175 (zinc finger protein 175)
- PNN (pinin, desmosome associated protein)
- ALG6 (ALG6 alpha-1,3-glucosyltransferase)
- ALMS1 (ALMS1 centrosome and basal body associated protein)
- NACC2 (NACC family member 2)
- GATA3 (GATA binding protein 3)
- MAT2A (methionine adenosyltransferase 2A)
- POLR1G (RNA polymerase I subunit G)
- SRSF7 (serine and arginine rich splicing factor 7)
- HELLS (helicase, lymphoid specific)
- PCYOX1L (prenylcysteine oxidase 1 like)
- DNA2 (DNA replication helicase/nuclease 2)
- DLEU2L (deleted in lymphocytic leukemia 2 like)
- BHLHE41 (basic helix-loop-helix family member e41)
- THBS1 (thrombospondin 1)
- HILPDA (hypoxia inducible lipid droplet associated)
- IFIT1 (interferon induced protein with tetratricopeptide repeats 1)
- CASP8AP2 (caspase 8 associated protein 2)
- GMCL1 (germ cell-less 1, spermatogenesis associated)
- CCNE2 (cyclin E2)
- PDK3 (pyruvate dehydrogenase kinase 3)
- IFIT5 (interferon induced protein with tetratricopeptide repeats 5)
- POP1 (POP1 ribonuclease P/MRP subunit)
- MCM10 (minichromosome maintenance 10 replication initiation factor)
- CDC7 (cell division cycle 7)
- MKI67 (marker of proliferation Ki-67)

Up in PC3 cells (64):
- PHGDH (phosphoglycerate dehydrogenase)
- LARP6 (La ribonucleoprotein 6, translational regulator)
- SLC7A11 (solute carrier family 7 member 11)
- STC1 (stanniocalcin 1)
- CTH (cystathionine gamma-lyase)
- DDIT4 (DNA damage inducible transcript 4)
- MT1X (metallothionein 1X)
- THBD (thrombomodulin)
- PPP1R15A (protein phosphatase 1 regulatory subunit 15A)
- MARS1 (methionyl-tRNA synthetase 1)
- CHAC1 (ChaC glutathione specific gamma-glutamylcyclotransferase 1)
- TSC22D3 (TSC22 domain family member 3)
- MT1HL1 (metallothionein 1H like 1)
- CEBPB (CCAAT enhancer binding protein beta)
- SMOX (spermine oxidase)
- MT1E (metallothionein 1E)
- MT1G (metallothionein 1G)
- ASNS (asparagine synthetase (glutamine-hydrolyzing))
- MTHFD2 (methylenetetrahydrofolate dehydrogenase (NADP+ dependent) 2, methenyltetrahydrofolate cyclohydrolase)
- TRIB3 (tribbles pseudokinase 3)
- CEBPG (CCAAT enhancer binding protein gamma)
- SLC38A2 (solute carrier family 38 member 2)
- DDIT3 (DNA damage inducible transcript 3)
- PSAT1 (phosphoserine aminotransferase 1)
- KLHL24 (kelch like family member 24)
- MT1M (metallothionein 1M)
- IL33R (interleukin 33 receptor)
- CXCL3 (C-X-C motif chemokine ligand 3)
- PMAIP1 (phorbol-12-myristate-13-acetate-induced protein 1)
- SLC1A4 (solute carrier family 1 member 4)
- S100P (S100 calcium binding protein P)
- SLC7A5 (solute carrier family 7 member 5)
- JUP (junction plakoglobin)
- PTX3 (pentraxin 3)
- SLC3A2 (solute carrier family 3 member 2)
- MT1H (metallothionein 1H)
- CD55 (CD55 molecule (Cromer blood group))
- NUPR1 (nuclear protein 1, transcriptional regulator)
- CSGALNACT1 (chondroitin sulfate N-acetylgalactosaminyltransferase 1)
- SLC30A1 (solute carrier family 30 member 1)
- TGIF1 (TGFB induced factor homeobox 1)
- PTGS2 (prostaglandin-endoperoxide synthase 2)
- GDF15 (growth differentiation factor 15)
- IL24 (interleukin 24)
- STC2 (stanniocalcin 2)
- ARHGEF2 (Rho/Rac guanine nucleotide exchange factor 2)
- LOC100653049 (keratin, type I cuticular Ha4)
- PCK2 (phosphoenolpyruvate carboxykinase 2, mitochondrial)
- TSC22D1 (TSC22 domain family member 1)
- TNFSF15 (TNF superfamily member 15)
- CYP1B1 (cytochrome P450 family 1 subfamily B member 1)
- CDKN1A (cyclin dependent kinase inhibitor 1A)
- HBP1 (HMG-box transcription factor 1)
- MT1F (metallothionein 1F)
- KRT17 (keratin 17)
- CXCL2 (C-X-C motif chemokine ligand 2)
- DUSP1 (dual specificity phosphatase 1)
- CARS1 (cysteinyl-tRNA synthetase 1)
- HMOX1 (heme oxygenase 1)
- MT1P3 (metallothionein 1 pseudogene 3)
- KRT34 (keratin 34)
- ATF4 (activating transcription factor 4)
- HERPUD1 (homocysteine inducible ER protein with ubiquitin like domain 1)
- ATF3 (activating transcription factor 3)
